BRD-K69408624
Homo sapiens, Harmonizome dataset LINCS L1000 CMAP Chemical Perturbation Consensus Signatures

Set type: small molecule perturbation
Association: gene-small molecule associations by differential expression of gene following small molecule perturbation
Measurement: gene expression by L1000 assay

Increased expression (227):
CSK, GMNN, MAPK1IP1L, LRRC40, ENTPD6, PYGB, NAA50, DHPS, SASH3, CACNA1D, TAF5L, SRPRB, ASIC2, DEDD, MTCH2, LAT2, DENR, HEATR6, STAG3, BCL7A, TNFRSF9, MIR124-1HG, CNOT6, KRT8, PRND,
ZMPSTE24, ZNF337, MGAT1, TIMM9, PMS2P5, ATP2B2, GYG1, HPRT1, SNRNP35, ARID5A, DDX4, DMRT1, BCL2L1, CHTOP, TMX1, MRPL4, PIN1, MIA3, GPSM2, SCN2A, GOLGA8A, NR6A1, PDSS2, MAPKAPK3, TOP3A,
DDRGK1, USP22, IZUMO4, MISP, BRD9, GTPBP8, FURIN, DNAJB12, ZCCHC10, SP4, TMEM184C, MTCL2, MYT1, SHC3, KCND2, RNF31, DCAF15, AP5S1, KRAS, ALDH3A2, GTF3C5, COX5A, RBM25, FAHD2A, TRIP10,
ZNF200, H2AC25, SMG7, SOCS7, AOX1, LOXL1, DECR1, EOGT, TAX1BP3, WTAP, MDH2, CLEC2D, TMEM106B, CBX3, PLA2G2D, PSMG1, GPNMB, SFPQ, PCLO, KIF25, RRM2, PPIP5K1, LZTS3, PRL, COL4A4,
HACD2, ALS2CL, UBP1, TBL2, PINLYP, MTMR9, CLASP2, PRMT2IP, ERI3, GRM1, AKAP10, TRIM33, PDCL, NTM, ACSL1, SHCBP1L, KDM5C, SYT17, LIMK2, USP32P2, ADAMTS5, DEAF1, E2F3, FAAP24, HCFC2,
OXCT1, EIF2S1, UNC45A, GET3, CIRBP, THBS1, SMG6, KLK2, PPP1R17, SIM2, GOLT1B, CEP15, PHF7, RHBDD3, ALDH5A1, SPOCK1, AAK1, LSP1, DKKL1, RANBP17, SMNDC1, MSH6, RAB5A, NOX4, CDH18,
ZNF443, KRT23, NEK4, POLR1D, FUT6, PHLDA2, DENND3, RGS13, SARS2, KIAA0319, CATSPERZ, ZNF136, COPE, HOXA10, ANXA9, SIKE1, AKIRIN1, ZBTB44, ETFB, GEMIN8, UBQLN3, GABRA1, NFYC, CILP, KMT2B,
AURKC, RMND5B, TERT, MYBPC3, WARS2, VSIG10, UBE2W, GPR17, INPP5B, ZC2HC1A, NDUFB2-AS1, PLIN1, TANC2, EIF4E, CAMSAP2, APMAP, MYBL2, PPP1CB, SF3A2, CCN5, PNMA1, ZNF813, RPGRIP1, DMAC2L, GOLPH3,
KIF3A, MAZ, SOS2, SBF1, PGK2, PIK3R1, PSME3, SFXN1, FPGS, CBX8, YBX2, STXBP5L, CFAP69, RWDD2A, PMS2P3, THOC5, BCAS3, YARS2, COL10A1, AOC3, GSTM1, DNM1L, OLIG2, PATZ1, AASDHPPT,
SMARCB1, LAMC2

Decreased expression (191):
FCGRT, CDK2, ITGB1, ITPRID2, ZNF395, PAPSS1, HLA-C, UBE2A, AP3B1, KRCC1, TBCA, DNMBP, PIGG, H2BC9, FN3KRP, MAN2A1, SPTLC2, PER3, MYLIP, MS4A2, MTO1, RXRG, LGR5, PRODH, NECAP2,
PDIA4, UNC93A, KRT1, ADD3, EMP3, NFX1, TAPBPL, RET, DLG1, YWHAH, SLC39A2, DCTD, ARL4C, NIBAN1, TRIP11, SERTAD2, RTCA, SMARCAL1, LYPLA2, KRT37, IFNA17, VIM, TENT5A, ITM2C, HLA-B,
PGF, DRD3, NMBR, ACSM3, ZNF385D, PPP2CB, FEZ2, FNDC3B, KLF8, UNC5B, ERLIN1, KRT2, COL9A3, SERPINI1, ARMCX2, TNPO3, ZNF638, NPR2, HLA-F, OSBPL1A, NUP205, PUM1, PPWD1, TUBB1, QDPR,
RAB11A, SPTLC1, ATP2C1, MAPK14, SPTBN5, PLEKHA1, PDS5A, CAB39, HSPB1, DUSP11, JAK1, KRT75, STAB2, CTNNA1, ARHGAP25, NCBP1, DAP3, HOXA2, VAMP3, PDK1, KRT9, SLC46A3, SPG21, CAPN2, MXI1,
SEPTIN2, WDR19, DAD1, BTG2-DT, MELK, HLA-G, TBXT, CDK20, TMEM131, GNG12, HDAC2, PTTG1IP, RGS19, NCK1, AHCYL2, ARMCX3, COLGALT2, NEDD4, OLFML2A, TPBG, KCNH2, GPR88, NPY1R, UTP25, HMGCR,
LYST, MYOF, STAM, DHX57, DNAJA1, PDE4C, TAL1, IL11, CNPY2, IGF2R, PDE8A, SDF2L1, SLC20A2, PDE6B, RTF2, KHDC4, VCAM1, GNB1, FOXC2, KRT76, CREG1, JCHAIN, CAPN6, NUCLEOLIN, ZNF609,
ABCD4, SIGLEC6, SEM1, PUM3, AHNAK, SMU1, FAM117A, IL11RA, EPRS1, AOC2, ZRSR2, TFPI2, CD34, LIMCH1, AQR, NOLC1, PADI4, SLTM, GLIPR1, DSG1, CDH4, SCTR, MNDA, SPRY1, CCND3,
OTUB2, ROCK2, RBMS1, SDF4, PTPRC, SH2B3, NEK9, KCNN3, SUPT20H, PSMD1, FAM20B, AKR1D1, GPR20, MYEF2, GDNF, SOX11
